BRD-K61323504_SB 225002_VCAP_24.0_h_10.0_um
Homo sapiens, Harmonizome dataset LINCS L1000 CMAP Signatures of Differentially Expressed Genes for Small Molecules

Set type: small molecule perturbation
Association: gene-small molecule associations by differential expression of gene following small molecule perturbation
Measurement: gene expression by L1000 assay

Increased expression (52):
1060P11.3, ALCAM, ASPM, AURKA, BIRC5, BUB1, CBR3, CCNA2, CCNB2, CCNF, CDC25B, CDCA3, CDCA8, CDKN2C, CDKN3, CENPA, CENPE, CENPF, CEP55, DEPDC1, DLGAP5, DNAJB1, EIF5A, GTSE1, HJURP,
HMMR, JMJD6, KIF14, KIF20A, KIF23, KIF2C, MARCKS, MELK, MKI67, NCAPG, NDC1, NDC80, NEK2, PBK, PDLIM5, PTTG1, RARRES1, SLC7A1, SPAG5, SPC25, STIL, STMN1, TACC3, TFPI, TGFBR2,
TPX2, TTK

Decreased expression (15):
RGS5 HOPX FABP7 TCF4 ACTA1 CHI3L1 ADA2 FHL1 CLC SYNM G0S2 NEB MEF2C IGFBP5 SDC4
